Sperm Samples Different Groups GSE137630 1
Mus musculus, Enrichr library RNAseq Automatic GEO Signatures Mouse

Study: GSE137630
Set type: genes differentially expressed between conditions of a GEO RNA-seq study

Up-regulated or higher (250):
1110059E24Rik, 2310034G01Rik, 9230104M06Rik, A430033K04Rik, Abracl, Acot1, Adgra3, Adgrf1, Adra2a, Agtr2, Aicda, Akt1s1, Amy1, Ap5m1, Atosa, Atp8b1, BC005561, BC048546, Bex4, Bhlhb9, Caap1, Cabp7, Cacnb2, Calml3, Casd1,
Ccdc17, Ccdc82, Ccng2, Cd46, Cdh16, Cdk3, Chek2, Chrdl2, Chrm3, Chrng, Cldn1, Cldn14, Cldn4, Clec2d, Cntf, Col11a2, Col17a1, Crebzf, Ctu1, Cyb5d1, D630003M21Rik, Dars1, Dbp, Dclk3, Defb1,
Defb18, Defb38, Defb4, Depdc7, Depp1, Dlgap1, Dlk2, Dynlt4, Egfl8, Eif2s3y, Elovl7, Epha1, Etaa1, Fam3c, Fdxr, Fkbp11, Fut9, Ggct, Gja5, Gm10033, Gm10300, Gm10330, Gm11688, Gm13899, Gm14325,
Gm15421, Gm15765, Gm15807, Gm17416, Gm18988, Gm20482, Gm26587, Gm26983, Gm42915, Gm6680, GM9817, GM9864, Gm9978, GM9985, Golga1, Got2-ps1, Gpr137c, Gpr82, Gpx5, Grem1, Grhl1, Grin3a, Gstk1, H2al1e, H3f5,
Hes6, Hinfp, Hmgb3, Hnrnpa2b1, Hnrnpr, Hoxb2, Hoxb6, Hps1, Igfbp2, Il17rb, Rif1, Iqschfp, Isoc2b, Itgb4, Kcnn2, Kcns1, Kdelr3, Khdc4, Krt14, Krt5, Krtcap3, Lamc2, Lcorl, Lrfn4, Lsm8,
Macc1, Mal, Mapk12, Med20, Mettl4, Mmgt2, Mmp15, Mospd2, Mphosph8, Mplkip, Mri1, Mrpl33, Msx2, Mtcp1, Mterf2, Mybpc1, Myef2l, Nae1, Ncapd2, Ndufaf6, Ndufb2, Neil2, Neto2, Nfe2l3, Noct,
Notum, Nutf2, Pate9, Pawr, Pbld2, Peg3, Phf20l1, Pilrb2, Polr3h, Pot1a, Ppid, Prrg1, Prrg3, Pts, Qng1, Rbm12b1, Rbm12b2, Rbm45, Rdh16, Relch, Resf1, Rmdn1, Rnase11, RP23-316L10.2, RP24-235D23.5,
Rps18-ps3, Rspo3, Rsrp1, S100a3, Scn4b, Sdr42e1, Serinc5, Serpinb5, Setmar, Sft2d3, Sgip1, Sgk3, Slc16a11, Slc25a32, Slc25a36, Slc38a6, Slc6a5, Smim22, Snx7, Spag11a, Spin2c, Spink12, Srsf1, Srsf2, Ssc4d,
Susd1, Syn1, Tacstd2, Tardbp, Tasor, TAZ, Tceanc, Tmc4, Tmem139, Tmprss2, Trim6, Trmt9b, Trp63, Trpc5os, Trub2, Tspan31, Tspan8, Ttc14, Unc13c, Upk2, Vmn1r181, Vxn, Wdr72, Xpc, Zcwpw1,
Zfp119a, Zfp119b, Zfp322a, Zfp329, Zfp397, Zfp418, Zfp560, Zfp60, Zfp605, Zfp606, Zfp619, Zfp638, Zfp661, Zfp748, Zfp788, Zfp799, Zfp810, Zfp825, Zfp945, Zfp946, Zfp950, Zfp953, Zfp958, Zfp965, Zfp983

Down-regulated or lower (250):
1700067P10Rik, 4930486L24Rik, 4932416K20Rik, 5031410I06Rik, Ace3, Ackr3, Adam23, Adamts16, Adamts2, Adamts5, Adamts1, Adat2, Adgrd1, Adgrf3, Angpt1, Angpt4, Ank2, Aqp1, Aqp2, Arhgap20, Arsb, Atp12a, Bambi, Bmyc, Btbd35f12, Btbd35f24,
C1qtnf6, C1rb, C1s2, C6, C7, Ca3, Cacna1a, Cadm3, Cavin2, Ccdc183, Ccdc80, Ccl21d, Ccl27b, Cd209f, Cd209g, Cd300ld4, Cd34, Cdh11, Cdh18, Cdr2l, Ceacam2, Celf6, Cfd, Chd5, Clec10a,
Clip1, Clvs1, Cnga4, Col14a1, Col15a1, Col2a1, Col5a1, Col6a1, Col6a2, Col6a3, Cpxm1, CR974586.6, Csgalnact1, Cyp21a1, Dbn1, Dcst2, Dmrta2, Dmtn, Dnaja4, Dok7, Dpf3, Drc11l, Dscam, Dusp3, Ece1,
Eda, Eng, Epas1, Epha3, Esx1, Eya1, Fam124a, Fam187a, Fam219a, Fbn1, Fer1l5, Flt4, Fndc1, Garin5b, Gas1, Gas7, Gfpt2, Glp2r, Glt8d2, Gm10039, Gm10220, Gm12378, Gm13233, Gm13302, Gm14828,
Gm15653, Gm18537, Gm21129, Gm2163, Gm28451, Gm3200, Gm34768, Gm3696, GM43337, Gm5554, Gm5859, Gm6166, Gm6370, Gm7275, Gm7347, Gm7732, Gm7970, Gm9220, Gprc5b, Gucy1a1, H2-T27, Hapln2, Has1, Has2, Haus5,
Heg1, Hepacam, Heyl, Hmcn1, Hmcn2, Hsph1, Htra3, Igf1, Igfals, Igfbp4, Igfbp5, Igsf3, Insc, Kcnip2, Kif19a, Klf4, Larp6, Lmna, Loxl1, Loxl2, Lrp8, Lrrc32, Lrrc55, Lyve1, Lpcat4,
Mgl2, Mki67, Morc2a, Mras, Mrc1, Mtcl2, Myo18b, Necab3, Nfatc2, Nhsl2, Nkain1, Nnmt, Npepl1, Nsg1, Or51q1b-ps1, Orm3, Osr1, P2ry6, Padi6, Pcdhac1, Pde4a, Pde4d, Penk, Pgam1-ps2, Pin1rt1,
Pip5kl1, Pla2g4d, Plac9, Plekhb1, Plpp3, Pnma8b, Prss23, Psd, Pxdn, Tns1, R3hcc1, Rab23, Radil, Rai2, Rasal1, Rec8, Retnla, Rims1, Ripor1, Rnf26rt, Robo3, Rps3a2, S1pr3, Scarb1, Sec14l1,
Septin4, Sgca, Shank2, Slc36a3, Slc43a3, Slc5a12, Slit3, Sorbs3, Speer1c, Speer1h, Speer1i, Speer3, Speer4c1, Speer4f1, Speer4f2, Sptbn1, Srp68, St3gal2, Stac2, Steap3, Ston1, Stxbp1, Tada2b, Tamalin, Tbata,
Tbc1d25, Tgif2lx1, Timp2, Tlcd3b, Tmem191, Tmem63c, Tmod2, Tnfaip6, Tnni3, Tppp, Tpst1, Trp53i11, Tssk5, Tub, Vcam1, Wnt11, Wwc2, Xylb, Yipf7, Zc3h3, Zfp13, Zfp423, Zfp521, Zfp993
